Organism: Homo sapiens
Source: Enrichr library LINCS L1000 Chem Pert
Set type: genes differentially expressed after treatment with a drug or compound
Resource: https://clue.io/

Up-regulated or higher (51):
- ACAA2 (acetyl-CoA acyltransferase 2)
- ADAM17 (ADAM metallopeptidase domain 17)
- ADAMTS7 (ADAM metallopeptidase with thrombospondin type 1 motif 7)
- AFM (afamin)
- AKT3 (AKT serine/threonine kinase 3)
- ARID4B (AT-rich interaction domain 4B)
- ATP2C1 (ATPase secretory pathway Ca2+ transporting 1)
- BCAT1 (branched chain amino acid transaminase 1)
- BMP15 (bone morphogenetic protein 15)
- CALU (calumenin)
- CCL18 (C-C motif chemokine ligand 18)
- CMAS (cytidine monophosphate N-acetylneuraminic acid synthetase)
- COPZ1 (coat protein complex I subunit zeta 1)
- DLEC1 (DLEC1 cilia and flagella associated protein)
- DNAH3 (dynein axonemal heavy chain 3)
- EDA2R (ectodysplasin A2 receptor)
- FAM234B (family with sequence similarity 234 member B)
- HROB (homologous recombination factor with OB-fold)
- MAMLD1 (mastermind like domain containing 1)
- MYO10 (myosin X)
- NOSIP (nitric oxide synthase interacting protein)
- NPEPL1 (aminopeptidase like 1)
- OXCT1 (3-oxoacid CoA-transferase 1)
- PKLR (pyruvate kinase L/R)
- PPP1R14B (protein phosphatase 1 regulatory inhibitor subunit 14B)
- PPP1R17 (protein phosphatase 1 regulatory subunit 17)
- PRX (periaxin)
- REEP4 (receptor accessory protein 4)
- RGS5 (regulator of G protein signaling 5)
- RPA1 (replication protein A1)
- RPN1 (ribophorin I)
- RREB1 (ras responsive element binding protein 1)
- SFN (stratifin)
- SLC25A16 (solute carrier family 25 member 16)
- SOX11 (SRY-box transcription factor 11)
- STAT5B (signal transducer and activator of transcription 5B)
- TFDP1 (transcription factor Dp-1)
- TJP1 (tight junction protein 1)
- WNT7A (Wnt family member 7A)
- WSB2 (WD repeat and SOCS box containing 2)
- ZNF783 (zinc finger protein 783)
- ZNF787 (zinc finger protein 787)
- ZNF79 (zinc finger protein 79)
- ZNHIT2 (zinc finger HIT-type containing 2)
- ZNHIT3 (zinc finger HIT-type containing 3)
- ZNHIT6 (zinc finger HIT-type containing 6)
- ZRSR2 (zinc finger CCCH-type, RNA binding motif and serine/arginine rich 2)
- ZSCAN12 (zinc finger and SCAN domain containing 12)
- ZSCAN16 (zinc finger and SCAN domain containing 16)
- ZYX (zyxin)
- ZZEF1 (zinc finger ZZ-type and EF-hand domain containing 1)

Down-regulated or lower (37):
ACTL7A, ADAMTS8, ALDOA, ANK1, AP3S2, AZI2, BAIAP2, BCAN, BIN3-IT1, BMAL1, CDT1, CLEC1B, DNPH1, DPY19L2P2, ETF1, FAM120A, FMO2, GABBR1, GAPDH, GPD2, GSTZ1, ID4, IDUA, INTS9, KCNK5,
KNOP1, LINC00472, NALF2, NR0B1, NR0B2, PRKCI, SMC4, SMNDC1, TCF12, TOX4, TRMO, ZNF10

Gene set: CPC002 HCC515 24H-fenbendazole-10.0
